Organism: Homo sapiens
Source: CM4AI KOLF21J CRISPRi Gene Perturbation Atlas, Harmonizome

Up-regulated genes (237):
ABAT, ABHD15, ADAM18, ADGRA1, ADRB2, AGPAT5, ALDH3B1, ALKAL1, AMN, ANKRD20A1, ANKRD30A, ANKRD30B, ARFGAP2, ASAH2, ATP4B, BBS2, BCAP31, BIRC3, BMP3, C11orf42, C20orf204, CBLN3, CCR3, CCR4, CD160,
CD69, CDCA7L, CEP55, CFAP299, CFAP92, CHRNG, CLASRP, CLDN16, CLEC2A, CMTM5, CNTF, CORO1C, CPA4, CPHXL, CREM, CRYGN, CXCL16, CYP26C1, CYP3A7, DBH, DCAF4L1, DHTKD1, DLX1, DLX5, DNAJC5G,
DQX1, DRC1, DRD2, DRD3, DUOXA1, EDN3, EGR2, ELAVL3, EMB, EME2, EOLA1, EPHB3, ERAS, ERICH6B, ETNPPL, EXOC1L, F2, FAT4, FBXL14, FBXL8, FBXO43, FCN3, FGD2, FKBP14, FNDC8,
FYN, GALNT15, GALP, GALR3, GATA3, GBP3, GET4, GGCT, GLT6D1, GOLGA1, GPD1, GPR52, H2AC19, HLF, HNF4A, HOXD1, HTD2, HTRA4, HUS1B, IL4, IL6, IL9R, IMPG1, ITIH2, ITPKA,
KATNBL1, KBTBD11, KCNJ8, KHDC3L, KIF4B, KLHL33, KRT72, LAMP3, LGALS12, LILRB3, LIPE, LMX1A, LOC124900192, LRIT3, LRP6, LRRC10B, LRRC53, LRRC70, LY6S, MAGEA2B, MAGEB16, MAMDC4, MAP3K19, MAP3K5, MAP3K7CL,
MAS1, MCHR1, METTL5, MKX, MS4A18, MTMR2, MUC17, MYF6, MYO1G, NEURL3, NFATC1, NFU1, NGB, NOTCH2NLB, NOTO, NPIPA8, NPPB, NPY2R, NT5C1A, NUDT18, NUTM2F, OASL, OLAH, OLIG1, OR2B6,
OR9Q1, P2RX1, P2RY6, PCDH12, PCDHB9, PIDD1, PIGZ, PITPNM1, PKDREJ, PLD3, PLGLB1, PPM1L, PRAP1, PRDM7, PROP1, PRRT1, PRSS22, QNG1, RAET1G, RALGAPA1, RCAN1, REN, RFX6, RFXAP, RGR,
RGS9BP, RNF180, RNF227, RRAD, RTN4RL1, SBNO1, SCGN, SCN3A, SCRN1, SELENOW, SERPINE3, SGCA, SGCG, SGPL1, SHOX, SIGLEC15, SLAMF1, SLC6A12, SLFN14, SMPX, SMYD1, SORBS2, SOST, SOX11, SPATA22,
SPATA3, SPINK13, SUPT20HL1, SWAP70, TAF9B, TAS2R10, TCF21, TCHH, TEKT2, TGM6, TGM7, TLR4, TLR8, TMEM116, TMEM87B, TREH, TRIM10, TRIP12, TSPAN1, TUBA3D, TUBA3E, TUBA4B, UBQLNL, UGT2B7, VAMP2,
VN1R2, VSIR, VSX2, VXN, WNT7B, ZBED8, ZBTB39, ZBTB7C, ZC3H11C, ZFAND2A, ZNF432, ZNF677

Silenced gene: ZHX1
